Organism: Homo sapiens
Source: Harmonizome dataset CMAP Signatures of Differentially Expressed Genes for Small Molecules
Set type: small molecule perturbation
Association: gene-small molecule associations by differential expression of gene following small molecule perturbation
Measurement: gene expression by microarray

Increased expression (99):
ABCB9, AIPL1, AJAP1, ANGEL2, ANGPT1, APOM, ARVCF, ATP10A, BAG3, BIN1, CD34, CDC42BPA, CEMIP2, CNNM4, COL17A1, CYP27A1, DBNDD1, DCTN2, DNAJA1, DNAJB1, DNAJB4, DNAJC4, DNPH1, DRC4, EGR1,
ELSPBP1, EML3, EPHA5, F11, FCAR, GCLM, GNAT2, H4C7, HMOX1, HOMER2, HPCAL4, HSD17B8, HSPA8, HSPH1, HTR2A, IGF1R, IL1RAPL2, IL6ST, INSL5, IRF4, KANSL1L, KIF24, KLF6, KRT2, KRT6B,
LAMP1, LEPR, LOC100131613, MAMLD1, MAPT, ME1, MUC3B, MYH10, NECAB2, NQO1, NRF1, NUP214, OR2S2, PAFAH2, PAX4, PCDHGA10, PDE4D, PGD, PIR, PLEK2, PURA, RAB11B, REEP2, RGS5, RIT1,
RPL23AP53, S100A3, SARM1, SERPINA5, SLC48A1, SLC66A1, SLC6A6, SLC7A11, SNPH, SQSTM1, SRD5A2, SRSF7, ST3GAL4, STK17A, TAS2R1, TMPRSS6, TNFSF4, TRD, TRIM16, TXNRD1, UBOX5, UNKL, ZNF205, ZNF407

Decreased expression (97):
ABCA5, ACP6, ADGRE2, ADRB2, AEN, AMT, ARAP3, ARHGEF3, ASIC1, BACE1, BAHCC1, BAMBI, BPHL, BTBD8, C11orf21, CCND1, CD1D, CD82, CEBPE, CHST2, CUL9, CX3CR1, DENND5B, DIXDC1, DKK2,
DZANK1, E2F1, ECI2, ENC1, ETV4, FANCF, FUT8, GPR85, GPRC5C, GSDMD, H2AC11, HNRNPA3P1, ICAM2, INAVA, IPO8, IRF8, ITGA2, JUP, KLHL26, LHFPL6, MAGEH1, MANSC1, METTL16, MINAR1, MT1HL1,
MX2, NAG18, NFE2, NFE2L3, NRGN, NTSR1, PCYOX1, PDZD7, PGP, PLEKHO1, PLOD2, PLTP, POLR1G, PPAN, PSMB9, PTX3, RGS16, RNF144A, RSAD1, SARS2, SATB1, SEMA3G, SH2D4A, SIK1, SLC15A3,
SLC20A2, SLC29A3, SLC2A9, SLITRK5, SMAD7, SPINT1, ST3GAL5, SULT1B1, TGM5, THBS4, TMEM45A, TNFSF13, TNS3, TRIM5, TRIM9, TSPAN32, TSPYL2, TUBGCP5, WNT10B, ZC4H2, ZNF74, ZNF862

Gene list: securinine-2729
